# CPC016 MCF7 6H-pyrrolidinedithiocarbamate ammonium-10.0

Organism: Homo sapiens
Source: Enrichr library LINCS L1000 Chem Pert
Set type: genes differentially expressed after treatment with a drug or compound
Resource: https://clue.io/

Up-regulated or higher (68):
- APBB2 (amyloid beta precursor protein binding family B member 2)
- CTRB2 (chymotrypsinogen B2)
- HSPH1 (heat shock protein family H (Hsp110) member 1)
- CRY2 (cryptochrome circadian regulator 2)
- NTRK2 (neurotrophic receptor tyrosine kinase 2)
- ZSCAN18 (zinc finger and SCAN domain containing 18)
- ADH5 (alcohol dehydrogenase 5 (class III), chi polypeptide)
- AMT (aminomethyltransferase)
- ZSCAN2 (zinc finger and SCAN domain containing 2)
- RBMS1 (RNA binding motif single stranded interacting protein 1)
- IGHM (immunoglobulin heavy constant mu)
- HNF4G (hepatocyte nuclear factor 4 gamma)
- HEMK1 (HemK methyltransferase 1, mitochondrial release factors N(5)-glutamine)
- SNHG20 (small nucleolar RNA host gene 20)
- HNRNPA3 (heterogeneous nuclear ribonucleoprotein A3)
- MLNR (motilin receptor)
- PTK2B (protein tyrosine kinase 2 beta)
- HLA-F-AS1 (HLA-F antisense RNA 1)
- TCERG1 (transcription elongation regulator 1)
- AOX1 (aldehyde oxidase 1)
- CD81 (CD81 molecule)
- PNLIPRP2 (pancreatic lipase related protein 2 (gene/pseudogene))
- LOX (lysyl oxidase)
- CLN3 (CLN3 lysosomal/endosomal transmembrane protein, battenin)
- LOXL1 (lysyl oxidase like 1)
- ACTG1 (actin gamma 1)
- CDHR1 (cadherin related family member 1)
- B3GALT1 (beta-1,3-galactosyltransferase 1)
- CLN8 (CLN8 transmembrane ER and ERGIC protein)
- IDUA (alpha-L-iduronidase)
- ASB4 (ankyrin repeat and SOCS box containing 4)
- ADRA1A (adrenoceptor alpha 1A)
- TMEM258 (transmembrane protein 258)
- ANKRD12 (ankyrin repeat domain 12)
- TBC1D1 (TBC1 domain family member 1)
- P4HA2 (prolyl 4-hydroxylase subunit alpha 2)
- PRR5 (proline rich 5)
- CTDP1 (CTD phosphatase 1)
- ABCF2 (ATP binding cassette subfamily F member 2)
- EPS8 (EGFR pathway substrate 8, signaling adaptor)
- PROM1 (prominin 1)
- ZNF586 (zinc finger protein 586)
- CAPN10 (calpain 10)
- UBQLN2 (ubiquilin 2)
- ERGIC3 (ERGIC and golgi 3)
- SH3BP5 (SH3 domain binding protein 5)
- NPBWR2 (neuropeptides B and W receptor 2)
- PMP22 (peripheral myelin protein 22)
- CASKIN2 (CASK interacting protein 2)
- IL16 (interleukin 16)
- FAM234B (family with sequence similarity 234 member B)
- TLCD3A (TLC domain containing 3A)
- C11ORF48
- AMZ2 (archaelysin family metallopeptidase 2)
- BNC2 (basonuclin zinc finger protein 2)
- ALDOB (aldolase, fructose-bisphosphate B)
- ASRGL1 (asparaginase and isoaspartyl peptidase 1)
- MEAK7 (MTOR associated protein MEAK7)
- HSP90B1 (heat shock protein 90 beta family member 1)
- DICER1 (dicer 1, ribonuclease III)
- ODR4 (odr-4 GPCR localization factor homolog)
- FH (fumarate hydratase)
- PWP1 (PWP1 homolog, endonuclein)
- CLIP1 (CAP-Gly domain containing linker protein 1)
- MBNL1 (muscleblind like splicing regulator 1)
- ERLIN1 (ER lipid raft associated 1)
- SYNGR3 (synaptogyrin 3)
- EP300 (EP300 lysine acetyltransferase)

Down-regulated or lower (42):
- DYRK1B (dual specificity tyrosine phosphorylation regulated kinase 1B)
- BBIP1 (BBSome interacting protein 1)
- INPP1 (inositol polyphosphate-1-phosphatase)
- AGR2 (anterior gradient 2, protein disulphide isomerase family member)
- CD3G (CD3 gamma subunit of T-cell receptor complex)
- CD4 (CD4 molecule)
- HAND2 (heart and neural crest derivatives expressed 2)
- EXOC2 (exocyst complex component 2)
- GPD2 (glycerol-3-phosphate dehydrogenase 2)
- ST3GAL5 (ST3 beta-galactoside alpha-2,3-sialyltransferase 5)
- ALDOC (aldolase, fructose-bisphosphate C)
- CCDC81 (coiled-coil domain containing 81)
- CD164 (CD164 molecule)
- CCHCR1 (coiled-coil alpha-helical rod protein 1)
- GNPAT (glyceronephosphate O-acyltransferase)
- GNAT1 (G protein subunit alpha transducin 1)
- HOOK1 (hook microtubule tethering protein 1)
- ADM (adrenomedullin)
- DCPS (decapping enzyme, scavenger)
- PDE4DIP (phosphodiesterase 4D interacting protein)
- TUBB6 (tubulin beta 6 class V)
- BMP7 (bone morphogenetic protein 7)
- BLOC1S1 (biogenesis of lysosomal organelles complex 1 subunit 1)
- IPO9 (importin 9)
- MTCL1 (microtubule crosslinking factor 1)
- CCDC33 (coiled-coil domain containing 33)
- ASMT (acetylserotonin O-methyltransferase)
- DSP (desmoplakin)
- HESX1 (HESX homeobox 1)
- GPR161 (G protein-coupled receptor 161)
- BEND5 (BEN domain containing 5)
- ATP2B1 (ATPase plasma membrane Ca2+ transporting 1)
- BZW1 (basic leucine zipper and W2 domains 1)
- TRAPPC6A (trafficking protein particle complex subunit 6A)
- HNRNPL (heterogeneous nuclear ribonucleoprotein L)
- DCP1A (decapping mRNA 1A)
- NOSIP (nitric oxide synthase interacting protein)
- AKAP13 (A-kinase anchoring protein 13)
- ASGR1 (asialoglycoprotein receptor 1)
- COPB2 (coat protein complex I subunit beta 2)
- COCH (cochlin)
- CCDC40 (coiled-coil domain 40 molecular ruler complex subunit)
